Organism: Mus musculus
Source: Enrichr library Gene Perturbations from GEO
Set type: genes differentially expressed after knockdown, knockout, mutation or overexpression of the named gene
Resource: http://www.ncbi.nlm.nih.gov/geo/

Up-regulated or higher (233):
Cadm3, AU016128, Gimap8, Pccb, Cd274, Pcbd1, Trim30a, Pla2g7, Aga, Efs, Ctss, Ly86, Carmil3, Ifi205, Parp14, Ly6e, Nfkbia, Oas1b, Mgmt, Pld4, Sh3glb1, Samd9l, Mmp14, Slc45a1, Slc13a4,
A2m, 2310030G06Rik, Zfp213, Ifit3, Spp1, Grin2c, Fgf1, Lilrb4a, Lrrc23, Ephx1, Entpd2, Unk, Xaf1, Irgm2, Ap5b1, Tgtp1, Irf9, Calca, Atp1b2, Pdk2, Anp32a, Lsr, Ccl12, Lhx1, Slc16a6,
Opn3, Clec2l, Gdf10, Nmi, Ifit1, Cptp, Gm20559, Tex10, Mxra8, Calml4, Vstm2l, Cygb, Ttbk1, Hmga1, Eml2, Hapln4, Ifi44, Pakap, Plekhd1, Irf8, 2900017F05Rik, Gnasas1, H2-L, D17Ertd763e, Nmnat2,
Slc6a2, Lgals9, Slc18a2, Gclm, Pcsk6, Cdc42ep1, Psma8, Calcb, Nfe2l1, Usp18, Selenon, Oasl2, Igtp, Tmem151a, Parp12, Trav9d-3, Slc1a6, Slfn8, Parp9, Slfn2, C2, Usp5, Il20rb, Ifi27, 9530056K15Rik,
Pbx3, Rbpms2, Aldh1a1, Gbp10, Gbp2, Icmt, Clec7a, Ifi27l2a, Tst, Th, Ppp1r17, Plac9, Lgals3bp, Yars1, Lrfn4, C1s1, Trim80, Psmb9, Cbln3, Col9a3, Serpinf1, Pigt, Actr5, 1700129C05Rik, C4b,
Hspb8, Tmem119, Smoc1, 4930421J07Rik, Irf7, Sdr39u1, Hk2, Cd24a, Alkbh7, Cd52, H2ac18, Ppp6r1, Oas1g, Ubash3b, Fgd2, Anxa2r1, Tle5, Vamp1, Ppp2r3a, Hexb, Ifitm3, St8sia5, C1qa, Kcna7, Slc6a4,
Celf3, Irgm1, Slc4a5, Mpeg1, Bcan, H2-M3, Tlcd2, Homer3, Tph2, H2-T10, Ifih1, Adipor2, Slco4a1, Tyrobp, Fhad1, Eomes, Fcgr2b, Zc3hav1, Mob2, Gm9706, Prom1, Pltp, Gm10308, Oas2, Kcnq4,
Tmem212, Minar2, Ly6a, Rgs8, Gatad2b, Gbp3, C1qb, Ifi47, C1qc, Psmb8, AA408251, 2310069G16Rik, Gpx3, Slc6a3, Ifit2, LOC67527, Cntn6, Rtp4, Gbp7, Syt12, Spock2, G6pdx, H2-K1, Irx2, Iigp1b,
Stk17b, Rnf19b, Rsad2, Lmod1, Fxr2, Srp54b, Tfe3, Trim25, Cyp26b1, Ccl5, Slc29a4, Ifi35, Lgals3, Trim54, Agpat1, Nrk, Pik3r3, Adarb1, Irx3, Stat1, Rnf213, Tril, Slc7a5, Selplg, Dtx3l,
Hsd11b1, Lyl1, Metrn, Podxl2, Capns1, Crk, Plac8, H2-T23

Down-regulated or lower (366):
4930579G24Rik E330037M01Rik Garem2 3110080E11Rik Gabra5 Sv2a Slc47a1 Acsl3 Krit1 Serinc5 Ppfia2 Ctxn1 Dusp14 Sowaha Mtif2 AV099323 Rasl10a S100a6 Scara3 Pank3 Cbr3 AW060748 D230019N24Rik Jph3 Hapstr2
Hnrnph2 Cga 4930412F09Rik Glra2 2900027M19Rik Slc16a7 Slc16a14 Nppc Lrrc42 AA407881 Haglr Dzank1 Fxyd7 Rps6kb2 Thsd7a Lmo3 Kctd3 Lrrc7 AI987944 Mela Serpind1 Cntn3 Sst C230037E05RIK Creg2
Zdhhc20 Pcdhb17 1500009L16Rik Rfc5 Nkain2 Dlx1 Dync2i2 Rerg Cdh11 Prl Hectd2os Vps33b Mpped1 Pcif1 Ccdc85a Reps2 Grm8 Pdzrn3 Icam5 C030014I23Rik Hspa1b Iqgap2 Pcsk2 9330121K16Rik Blnk
Neurl1b Pkib Kcnf1 Cck BC010981 Plppr5 Fhl2 Polr1b Wdr44 Terf1 Commd6 Hpcal4 Cnih3 Nfkbie Arc Enpp1 Cnpy1 Zeb2 Radil Hace1 Grik5 Celf5 Gabrg1 Suox Ephb6
Gal AW549269 Lrrtm1 Bcl11b Slc2a13 AI448005 Svop Pamr1 Tshz3 Cadm2 D330022H12Rik Zfp354b BC030499 Trhde Plppr4 Pde1a Zfp251 Tnr Slx9 Gm10419 Ppid 5031426D15Rik Lamp5 Tac1 C78692
Spx Lmln Scn3a Zfp748 Rims4 Sox2 Cbln2 Zfp109 Crym Cep70 Stmn1 Lncpint Ngef Tdo2 Spag7 Zcchc9 Hoxb6 Kdm8 Mal2 Synpr Gprc5c Mex3b Olfm3 Pcdh8 Midn
Kcnb1 Ccdc106 Spock3 Pofut4 Sec11c Ganc Gh Insyn2b Camk2b Zfp954 1700010K23Rik A930041H05Rik Gm15706 AA414768 Rad1 Ogn 4833422C13Rik Lrrtm2 Pde8b Hey2 Gal3st1 Tsks D030041H20RIK Epha4 Mcf2
Zfp950 Igkj1 Nr2f1os Atg101 Xkr4 Gm19521 Lratd1 Necab1 Tmem150c Fos Decr2 Tac2 Zfp7 Stxbp6 AU021128 Hoxa5 BC028454 Nmu Gemin2 Kcnq5 Ttll1 Crhbp B230117O15Rik Jpt2 Ccn2
Stum Syt17 Ninj2 Prl2c2 Rbp4 Gm1976 Tafa1 Wipf3 Plekhg2 Foxg1 AI852580 Gabra3 Anxa11 C230098O21Rik Kif21b Mtmr12 Gldc Fgf13 Klhdc2 Hars2 Lrch2 Gpc5 A330075M08Rik Smoc2 Sdf2l1
1500015A07Rik Myt1 Adrb1 P3h3 Dnase2a Gabra4 Npy2r Gcg Camkv 6330510M09Rik Plekhh1 Satb1 Alas1 Gphn Pcdhb9 Phtf1 Meak7 Khdrbs3 Tmem74 Kcnc2 Zfp811 Rspo2 Ubxn2b C330006P03Rik Zfp458
Npy1r Cdk10 Ca15 4921524J17Rik Dync1li1 Spink10 Bcl11a Alkbh2 Lhx2 Cabp1 Dbt Zfp420 Rexo4 Mpv17l Epha10 Serpinb1b Phf20 Smug1 Grik2 5730409N24Rik Klhl2 Tmem44 Fam124a Epha7 Nlk
Evc2 Lrrc75b Prex2 Spc24 9330159F19Rik Lingo1 4831440E17Rik Ftx Kctd4 Wscd2 Fubp3 Hoxd4 2410124H12Rik Dubr Ltf Mcf2l Orai3 Vstm2a Casp8ap2 Mkx Htr5b Pls3 Plp2 Sall2 Rrp36
Igfbp6 Smim45 BB212172 6430537K16Rik Sesn1 Hltf Mageb16 Snph Hoxb2 LOC102635290 Zfp949 Grm5 Pxylp1 1700056N10Rik Clpp Zfp566 Hoxb5 Trim67 Dgkh Mir124-2hg Rnf169 Tenm3 Nim1k Kctd16 Zfp882
6330415B21Rik Gm9963 Fezf2 Olfml2b Gpcpd1 Ctu1 Msc 3110080O07Rik Vamp3 Crh Dkk3 Gpr22 Prdm15 Neurod6 Itih2 Hoxc4 Apol8 Pcsk1 BB182297 Sipa1l3 4931432E15Rik Cnpy4 Rras2 E230008J23Rik Hpca
Mlip Trip4 Mrpl36 Lrif1 D5Ertd255e Zfp667 Zcchc4 Uncx Pnma2 Cracdl Pcdhb20 Adsl Rprml Syt16 Cdh1 D530017H19Rik

Gene set: Clpp KO mouse GSE40207 sample 135
Study: GSE40207
